Set: BRD-K40175214_-666_HT29_6.0_h_10.0_um
Species: Homo sapiens
Database: Harmonizome dataset LINCS L1000 CMAP Signatures of Differentially Expressed Genes for Small Molecules
Set type: small molecule perturbation
Association: gene-small molecule associations by differential expression of gene following small molecule perturbation
Measurement: gene expression by L1000 assay

Increased expression (89):
- SLC44A4 (solute carrier family 44 member 4)
- CAPN3 (calpain 3)
- WIPI1 (WD repeat domain, phosphoinositide interacting 1)
- AGR2 (anterior gradient 2, protein disulphide isomerase family member)
- TBL1X (transducin beta like 1 X-linked)
- SAT1 (spermidine/spermine N1-acetyltransferase 1)
- MSX1 (msh homeobox 1)
- GNB5 (G protein subunit beta 5)
- AMDHD2 (amidohydrolase domain containing 2)
- NEU1 (neuraminidase 1)
- EIF4A2 (eukaryotic translation initiation factor 4A2)
- MAFF (MAF bZIP transcription factor F)
- HOXB2 (homeobox B2)
- BRD8 (bromodomain containing 8)
- NUPR1 (nuclear protein 1, transcriptional regulator)
- PILRB (paired immunoglobin like type 2 receptor beta)
- YPEL5 (yippee like 5)
- OAS1 (2'-5'-oligoadenylate synthetase 1)
- DDIT4 (DNA damage inducible transcript 4)
- 1060P11.3
- RAP1GAP (RAP1 GTPase activating protein)
- MGLL (monoglyceride lipase)
- CDK19 (cyclin dependent kinase 19)
- CCNG2 (cyclin G2)
- ANXA4 (annexin A4)
- FMO5 (flavin containing dimethylaniline monoxygenase 5)
- KLHL24 (kelch like family member 24)
- ERBB3 (erb-b2 receptor tyrosine kinase 3)
- ARID4B (AT-rich interaction domain 4B)
- MLPH (melanophilin)
- SKAP2 (src kinase associated phosphoprotein 2)
- ERBB2 (erb-b2 receptor tyrosine kinase 2)
- AKR1B10 (aldo-keto reductase family 1 member B10)
- COL9A3 (collagen type IX alpha 3 chain)
- KLF6 (KLF transcription factor 6)
- APOD (apolipoprotein D)
- OPN3 (opsin 3)
- SLC7A11 (solute carrier family 7 member 11)
- CTSA (cathepsin A)
- RAB40B (RAB40B, member RAS oncogene family)
- LAMP5 (lysosome associated membrane protein 5)
- MVP (major vault protein)
- H2AC6 (H2A clustered histone 6)
- WASHC4 (WASH complex subunit 4)
- PLPP2 (phospholipid phosphatase 2)
- MAP1LC3B (microtubule associated protein 1 light chain 3 beta)
- KLHDC2 (kelch domain containing 2)
- BTG1 (BTG anti-proliferation factor 1)
- PBXIP1 (PBX homeobox interacting protein 1)
- HOXB7 (homeobox B7)
- MBNL2 (muscleblind like splicing regulator 2)
- CLEC2B (C-type lectin domain family 2 member B)
- STX1A (syntaxin 1A)
- RNF167 (ring finger protein 167)
- PDZK1IP1 (PDZK1 interacting protein 1)
- SEPTIN10 (septin 10)
- HBP1 (HMG-box transcription factor 1)
- ECT2 (epithelial cell transforming 2)
- HLA-DQA1 (major histocompatibility complex, class II, DQ alpha 1)
- TMC5 (transmembrane channel like 5)
- KDM3A (lysine demethylase 3A)
- EFNA1 (ephrin A1)
- PLOD2 (procollagen-lysine,2-oxoglutarate 5-dioxygenase 2)
- IFI44L (interferon induced protein 44 like)
- SLC1A1 (solute carrier family 1 member 1)
- TXNL4B (thioredoxin like 4B)
- KCNK1 (potassium two pore domain channel subfamily K member 1)
- ITGB4 (integrin subunit beta 4)
- HOXA5 (homeobox A5)
- IGF2BP3 (insulin like growth factor 2 mRNA binding protein 3)
- LCN2 (lipocalin 2)
- TNFSF10 (TNF superfamily member 10)
- TFPI (tissue factor pathway inhibitor)
- CDKN1C (cyclin dependent kinase inhibitor 1C)
- HMGCS1 (3-hydroxy-3-methylglutaryl-CoA synthase 1)
- GULP1 (GULP PTB domain containing engulfment adaptor 1)
- PSAT1 (phosphoserine aminotransferase 1)
- SLC38A2 (solute carrier family 38 member 2)
- FXR1 (FMR1 autosomal homolog 1)
- SEL1L3 (SEL1L family member 3)
- INSIG1 (insulin induced gene 1)
- PRSS23 (serine protease 23)
- H1-0 (H1.0 linker histone)
- PNRC1 (proline rich nuclear receptor coactivator 1)
- IFITM1 (interferon induced transmembrane protein 1)
- TSPAN8 (tetraspanin 8)
- LPIN1 (lipin 1)
- HNRNPD (heterogeneous nuclear ribonucleoprotein D)
- C2CD5 (C2 calcium dependent domain containing 5)

Decreased expression (67):
B3GNT1, DUOX2, S100A8, DICER1, SULF1, TFAM, AIMP2, CPE, NOP16, CCDC85B, CKB, CYB5A, RANBP1, PRKCH, RHOBTB3, CLCA4, ALDH1A3, SPARC, LSM6, SRM, CSRP2, REG3A, DLC1, SPRR1A, TMEM109,
CCT2, PNO1, SPRR3, KRT13, HNRNPA0, SLC39A14, ODC1, THAP12, PNP, FEN1, CCN1, GINS1, FABP5, DUSP14, ID1, FOSL1, PPIF, EPB41L2, TIMM8B, MAT2A, PRR7, NKX3-1, STIP1, PPP1R3C, C1orf116,
PPP2R1B, PALLD, HBEGF, SOBP, RRP1B, NOLC1, NXT1, MSH6, RFC3, NELL2, H2AX, RRS1, RNF128, IGKC, CDC25A, GRWD1, TMEM47
